BF-81-LL19_10uM
Homo sapiens, Harmonizome dataset NIBR DRUG-seq U2OS MoA Box Gene Expression Profiles

Dose=10uM, Known ACE inhibitor (Novartis)

Set type: drug perturbation
Association: gene-drug perturbation associations by differential expression of gene following drug perturbation
Measurement: gene expression by RNA-seq

Increased expression (1):
- PCNX4 (pecanex 4)
